Organism: Homo sapiens
Source: CM4AI KOLF21J CRISPRi Gene Perturbation Atlas, Harmonizome

Up-regulated genes (240):
CNGB3, SIM1, GJB1, EED, SYCP2, C11orf91, FGF16, VPS26B, SOAT2, SFTA2, SLC9B1, EPN3, TDO2, SLC10A5, GATA3, RSAD2, SLC6A13, PHF14, CDHR4, CENPX, VWA5A, A1CF, TKT, LCP2, LARS2,
ADAM8, TMEM176A, NDUFS1, FRK, KLKB1, SPINT4, HES2, PPBP, ARNT2, STING1, PTCRA, SLCO2B1, SLC34A1, ITGA10, SIX2, OXT, GNG13, JPH3, SPMAP1, EVA1A, KLLN, CASP4, GNA15, CRYAB, NUP62CL,
TSKS, WDR97, ZNF683, ZNF628, TMPRSS12, FAM222A, DUOXA2, S100Z, SLC22A25, ZNF804B, GRM2, YJU2B, MYL3, HHIPL2, FOLR2, CHAF1B, DNAAF6, DNAAF8, PLAAT2, LY6S, CALHM2, OSBP, LTBP2, CCDC190, NPR3,
DEFB134, NAT16, SERINC4, ADAM2, SERPINB3, DLGAP2, IL12A, LCN10, FOXE3, CRYBB2, FAM117B, GCKR, ART4, FIMP1, SPEM1, IQCF6, SEPTIN12, UCN, LYSMD4, SPMAP2L, ITIH6, TPH1, TSGA13, ZNF582, KCNE2,
DNAH11, ATP13A5, CNTN3, SULT6B1, TEKTL1, CACNG2, EXOSC3, GBGT1, CRTC2, IL18R1, FAM237A, KNG1, TLR7, TRPV5, ASB7, ZSCAN4, STX1A, ADH1A, TCAF2, LOC124902436, KLK15, RFTN1, ERICH5, TUBB1, UBXN10,
SERPINH1, NLRP14, PCDHAC2, P2RY13, DMP1, MEIOSIN, CYP26B1, ATOH8, TMPRSS13, NLRP11, ZMYND15, CEP95, CX3CR1, IL5RA, CD300LG, KRT86, PKD1L1, TAC4, RTN3, SLC30A4, EDN2, ELN, PARP10, GPR37L1, DPRX,
CD5, ERFE, SYPL2, DLX4, CPHXL2, GJB5, NIN, C7orf57, LRRC73, PARVG, SYNGR4, RHCE, SHOX, GYS2, ADAD2, BCDIN3D, AGTPBP1, ASCL3, EVPL, FAM240A, SPCS3, SLC26A8, WEE2, TBC1D4, STXBP6,
ITGB2, TBC1D28, WDR18, FXYD3, DSPP, TMEM89, TAS2R1, IL10RB, SLC12A8, SPEF1, EMCN, FAM81B, BNC1, SSNA1, OR5V1, DSC1, LEFTY1, SYT6, ZP1, GABPB2, MYOC, LRRC75A, SCN2B, BEND2, TAS2R60,
WNT11, ADGB, FAM181B, DNAJB13, ZNF723, NOTCH2NLB, VAV1, MRGPRE, PTGER2, CERKL, SETSIP, NPIPA6, S100A2, ANKRD61, RSPH4A, SLA2, GLIPR1L2, NUTM2A, MUC16, SPAG4, CRYBA1, SCGB3A1, IQCF1, TAS2R19, ABCC9,
GSC, ADGRG1, ARHGEF5, PTGS2, ISM2, SCGN, TM4SF20, OR5H2, ENPP2, ARHGAP28, PEBP1, PSTPIP1, ATOH1, C17orf113, MGAT4D

Silenced gene: NPY1R
